Organism: Homo sapiens
Source: Enrichr library SysMyo Muscle Gene Sets
Set type: genes differentially expressed in disease samples or models against controls
Resource: http://sys-myo.rhcloud.com/

Up-regulated or higher (36):
- APLNR (apelin receptor)
- BACE2 (beta-secretase 2)
- C1orf54 (chromosome 1 open reading frame 54)
- CD93 (CD93 molecule)
- COL15A1 (collagen type XV alpha 1 chain)
- COL1A1 (collagen type I alpha 1 chain)
- COL3A1 (collagen type III alpha 1 chain)
- COL4A1 (collagen type IV alpha 1 chain)
- COL4A2 (collagen type IV alpha 2 chain)
- COL5A2 (collagen type V alpha 2 chain)
- CSGALNACT1 (chondroitin sulfate N-acetylgalactosaminyltransferase 1)
- CTHRC1 (collagen triple helix repeat containing 1)
- ELK3 (ETS transcription factor ELK3)
- F2R (coagulation factor II thrombin receptor)
- GLUD1 (glutamate dehydrogenase 1)
- GNG11 (G protein subunit gamma 11)
- HEY1 (hes related family bHLH transcription factor with YRPW motif 1)
- LOXL2 (lysyl oxidase like 2)
- MXRA5 (matrix remodeling associated 5)
- NID2 (nidogen 2)
- NLRC5 (NLR family CARD domain containing 5)
- OLFML2B (olfactomedin like 2B)
- PCDH17 (protocadherin 17)
- PECAM1 (platelet and endothelial cell adhesion molecule 1)
- PLEKHA8P1 (pleckstrin homology domain containing A8 pseudogene 1)
- PXDN (peroxidasin)
- RBP1 (retinol binding protein 1)
- S100A16 (S100 calcium binding protein A16)
- SHFL (shiftless antiviral inhibitor of ribosomal frameshifting)
- SMAD1 (SMAD family member 1)
- SOX4 (SRY-box transcription factor 4)
- SPARC (secreted protein acidic and cysteine rich)
- THBS4 (thrombospondin 4)
- TM4SF18 (transmembrane 4 L six family member 18)
- TMEM273 (transmembrane protein 273)
- UBE2L6 (ubiquitin conjugating enzyme E2 L6)

Gene set: MGS641 Human skel musc 20wk resistance training v control GSE47881
Study: GSE47881
